Organism: Homo sapiens
Source: Harmonizome dataset Carcinogenome Chemical Perturbation Carcinogenicity Signatures
Set type: small molecule perturbation
Association: gene-small molecule perturbation associations by differential expression of gene following small molecule perturbation
Measurement: gene expression by L1000 assay

Increased expression (1000):
FOXO4 DNAJB2 HBA1 AGR2 P4HA2 NUCB2 S100A4 ABHD4 NCK2 NANOS3 LRP10 GABARAP GOLGB1 HSPA1A TMEM59 CALCOCO1 WIF1 PIK3R3 VAV3 SYF2 PRCP PROS1 GCC2 SQSTM1 TM9SF3
PHF21A ULK1 FAT1 PRSS23 PTPN6 UBQLN2 MAP7 ECH1 SATB1 ZMIZ1 YPEL5 LPGAT1 CEBPA HMOX1 OS9 TMUB2 DDR1 HDAC5 ARID4B CIRSR BSDC1 ST6GALNAC2 ATP6AP1 ERBB3 TRAK2
PINK1 SARAF DSG2 CCDC28A BAZ2B DECR1 PBXIP1 SPAG7 ORAI3 WBP1L CDKN1B GDPD5 SLC2A10 CASP7 GABARAPL1 SKIC2 PDXDC1 GAA LRRC41 PRAF2 GABARAPL2 FBXW4 BAG6 YIPF3 LMBRD1
ITFG1 CADM1 DDB2 SPSB3 ACTMAP HBB HSPA1B VPS11 ST13 CDPF1 MARF1 ELSPBP1 WHRN CNPY3 AGBL5 SNX6 GRN CNRIP1 MYL6B H2BC21 ARFIP2 NLRP4 GSTZ1 DENND2D MFSD6
CCPG1 MED23 MBTPS1 CCNB2 TMEM94 ADI1 NR3C1 SH3BP5 MTCH1 SLC27A3 RGL2 ZNF292 ITM2B HOXA5 PTOV1 ING4 ARID5B PNRC1 KLHDC2 NCOA1 MAN2B2 HERPUD1 MLYCD WDTC1 ATG14
HECTD4 IST1 PSG2 INTS3 NCAPD2 UBE4B VPS9D1 CDIPT USP9X RETREG2 MINPP1 MAP2K5 TBC1D15 PNPLA2 RAB5B MAP1LC3B TMEM127 SRP14 CTSA PHIP RNF103 NADSYN1 VAT1 IGF2R KDM5A
LMF1 STXBP2 TMEM50A OSBPL2 NUDT9 CTDSP2 NUP133 HDLBP YTHDC1 UBA7 SETD1A ATG2A PUM1 ERMAP RFNG CLTC BECN1 EMC3 FCGRT MFGE8 FAM110D PIGQ RAB13 FDXR INPPL1
PIK3C2B ELAPOR1 HSPB1 PROM1 WIPI1 PDK2 ZNF638 RABEP2 NOP53 IGF1R RALGDS PLEKHM2 SMARCC2 AP1G1 COG4 DNAJB1 SULT1A2 CIAO3 STAMBP CCDC92 NBR1 RAP1GAP SYNRG LGMN UFC1
TSG101 FIG4 NUMA1 OVOL2 VPS35L TCF15 MBNL2 ERCC5 TMBIM6 MEGF8 SYNE2 ARHGEF12 PNKP UNC50 STIM1 BNIP3L PLA2G4C SLC2A1 SERINC3 IRF6 GFPT1 FXR1 LAPTM4A CRELD1 MMAB
PERP TSPAN13 MARK4 MAGED2 SCCPDH SUN2 EGF PXDC1 INPP1 ABCA5 STX5 CRYAB MYO7A MXD3 EEIG1 NOTCH1 PIGT RAB3GAP1 ELF5 COPG1 ARMCX3 NINL DCTN1 PGAP6 PRKCSH
CUL7 SLC35E2B MKRN1 MYL6 RBM22 PSG5 VPS39 HSPA8 WIPI2 LMBR1L STAG3 KIAA0232 GOLGA3 HERC2 CACFD1 BTN2A2 ZNF446 TFAP2C HMX1 LOC128125814 TM9SF2 UBXN1 UBE2H SPG11 LITAF
MAGEH1 DAB2 DYNLT3 DAZAP2 GIGYF2 CLK3 KCNH2 YIPF1 TCIRG1 TERF2IP RRAGC ASB8 HAGH PHF3 BCORL1 TIMP2 APOL1 COX7A2L GYPB NDEL1 CHMP2A GRAMD1C SHC2 FASLG SCPEP1
RB1CC1 CNPPD1 FRYL WIPF1 BLOC1S1 PLA1A UFM1 NFKBIL1 KCNK1 PPP1R11 LETMD1 ABCC5 CLN3 TCF25 TAX1BP1 GABRP GAK RANBP10 APOD INHBC INSR GSDMB WFS1 SMIM29 PHF1
DCAF11 PDLIM1 DNASE1L3 PDCD4 IGFALS CEP162 ATG9A ZNF384 MYO6 ERCC3 APOL3 PPME1 HEY2 SFTPA2 COL1A2 CAPN6 ECE1 ADGRD2 B4GALT4 RIOK3 HMGCL H2AC6 PLCD1 GNS ASPM
WBP2 ADAM7 GHR KLHL25 SIK2 MCCC1 FAXDC2 ADGRG1 IFT20 OGA NGFR NPC1 OPRPN HBP1 TSC1 LLGL2 ZNF212 ATG13 FAM193A CARMIL1 RAB1B COL2A1 RETREG3 DAPK2 RCN1
POLD4 SPAG16 DNAJC4 UBXN7 ARID5A DHX40 SLC4A1 HERC1 SPINT1 PCCA ARAP1 GNE HTR6 KLHDC10 FBLN2 CRISP1 CNNM2 DMTN TMEM140 RIPPLY3 QPRT ACKR3 HSPB8 ART4 ERP29
CEL HHAT DCTN2 EIF2AK3 SIX6 PADI2 CCS CTDSP1 TAPBPL PLXND1 MXD4 FAM174B GNL1 TNRC6B DYNLRB1 EIF3L INHA TBC1D3G CHMP1A NBAS PHKG2 TOP2A GPRC5B ABCB6 PIWIL1
ENTPD2 KDM5B SSR4 UBE2L6 GRIP2 RNF5 EDDM3A BAMBI ROM1 CORT DDX42 CLCN7 LAMP2 B4GAT1 MANSC1 TRIP12 KEL POF1B MMP25 GOLPH3L ATP6V1E1 CRIPT UBXN6 HECA IGBP1
CENPE ACAD10 OPTN CYP24A1 UCP2 TRPV4 PRSS8 ATP9A GZMM CYB5R2 CYP4F12 ITM2C RHD KCNK10 INPP5K PLXNB2 FAM13B LRRC1 LMF2 CYP39A1 TMEM45A HS1BP3 BPTF ANKMY2 FLT4
WIPF2 LAMP1 MBD5 CD5L MANBA BMX RDH5 ACTL8 EXOC3 RAB4B JAM3 VWA5A ZMYM2 KLK1 NCSTN SLC1A6 TRIM8 REPS2 EP300 OXTR SLAMF1 TUFT1 WDR33 CNPY4 SLC10A1
PHKB ITGAV PCM1 RGPD8 TTC9 SEC62 COPB2 KIF3B RCE1 FBRS KANK3 SELENBP1 CALU TRIM62 CXXC4 GYPE SPTA1 GATA3 KCNJ2 PAMR1 RDH16 KIAA0513 CCNG1 AFTPH ZSWIM8
SERINC1 MAPK8IP3 RORC ACAP1 OSBPL9 SYT17 TBC1D19 KDM6B MCOLN1 FUZ RNF10 RMC1 CCNG2 USP48 SMPD3 KIZ AMOT NFE2L1 CASK LEP EFEMP2 C1QL1 SELE NRCAM EPPIN
GDPD3 SIRT2 LOC122526780 PTPRB TMCC2 PSMD4 CDC50B PBX1 PPP1R9A VPS4B CAB39L SYNM MGST3 QPCT PCBP3 GBP2 GALNS RANBP17 CANT1 KLHL24 REPS1 B3GALT4 TSC2 DCAF8 PHLPP1
FAM114A1 PKIG ARMCX5-GPRASP2 SACM1L ABCG1 CD22 SSBP2 BTN3A1 CDK18 OARD1 AHSP YIPF6 PJA2 CRBN BBX ROPN1B GNAI2 R3HDM2 TAL1 PPM1H GRHL2 MMRN2 PSG4 PDE6G NISCH
MUC7 SLC30A3 HGSNAT PPIL6 CRAT HEXA VRTN SEMA6C ZMAT3 BLNK RAB11FIP3 CHD4 SEMA5A PROZ ADAT1 ATOSB ALG11 CALCOCO2 TRIM11 PIGU TJP3 SSH3 SYNPO MUC13 HNF4G
ABCB7 PAIP2B C2CD3 ADAMTS5 WDR13 SRD5A2 MAN2B1 H1-5 CLCN3 USP47 ATP6V0C CASP9 JUP APOL2 ATP2C1 KLF1 RND3 COL15A1 FBN2 FABP2 MAP4 TNIP1 SEC24B PIGV GJC2
SPACA9 EIF4A2 GPR107 EIF4B ARMH3 KRT3 DENND2A NCOR1 MAGEA10 TPM1 NAGK ARHGEF5 FAM53C MYLK STK32B BRWD1 TTC17 SOX10 RHCE YPEL1 PHF8 IDH2 NIPBL VPS50 TTLL10
POMT1 CBFA2T3 RAB15 GLB1 CTSV RAB17 EFHC1 PRKCD CYTH2 SMAP1 USO1 MAPRE2 SIL1 GBA1 HEY1 VGLL4 NNT NUPR1 PIK3C2G ZNF76 H3-3A TMEM254 NUCB1 DDR2 AMBN
OFD1 ZNF219 RAPGEF2 PSG6 EIF2AK1 WSCD1 WHR1 CYP27A1 ZC3H7A MOSPD2 LRPAP1 DNAH7 CREBBP ABCB4 ESYT1 CX3CL1 QTMAN ARID4A CDKN2B CETP RUFY1 VPS41 TULP4 RPS27L RBM5
PSPC1 ATG4A FAM3A DNASE2 NOMO3 N4BP3 WNT11 SOX30 PKP4 P4HA1 CSPG4 PTPRK PPL RNF40 BRINP2 BAZ2A NCALD F11R MCOLN3 IDUA STX12 HEXB KDM3A BLVRA PGCKA1
VPS45 GSE1 EPHB1 SASH1 TCN1 TMEM212 PRKRIP1 PLEKHG6 ITGB6 CRISP3 CDC25B ARMCX6 AAMP COLGALT2 VIPAS39 KEAP1 MAPK13 ATP6V0D1 PSG3 COL11A2 STAT2 LGALS7B SPATA31C1 CDKN2D FABP3
TSPAN15 CFAP410 PHEX TNKS2 IKZF2 CLU GPX4 AKAP9 DYRK1B PPP1R16B SKIC3 PDIA3 ANK1 MIA SLC22A7 RHAG RETREG1 MAGEB4 WDR83OS GCC1 UNC5B MACO1 ZMYND8 PCDHGB5 UBE2Q1
FKBP9 POLH AP5Z1 DEFB126 PLA2G6 PCBP2 RARB HSPA6 SLC5A3 DYSF CTSF ZNF84 CD226 KIF16B BCAS1 NPHS1 HIVEP2 LOC124906741 MLLT3 TACR1 CD96 BICDL1 ATP6V0A4 CFTR IL15
INPP5D ARFGEF1 SLC6A14 DLX4 WRNIP1 MAP2K6 TBC1D22A LY75-CD302 ITPRID2 EFNB1 NPFFR1 PPFIBP2 TNFRSF10C FRK EFNA1 COL9A2 COX7A1 GLYAT RAB25 HSPB3 NCOA2 TMEM9B ZBP1 TP53BP1 REM1
TIE1 GPX5 DNAJB4 CDC50A TMEM144 ARL6IP1 SEMA6A ZNRF2 HSFX2 ATP2A3 HUNK NMRK1 CNOT2 STAU1 SNAP23 ZFHX3 DSC3 SEMA3E CRYBB1 PIP5K1B CYP26B1 COBL TRANK1 ZNF345 GPR6
ASCL1 SCN4A ZNF12 DNAL4 IRS4 UTY PLEKHF1 ADGRG6 SLC22A1 CNNM4 ZC2HC1C DMRT1 RHOQ CASZ1 TSKU SNX3 RNF187 DHRS3 MAGEB3 TRAM2 ZNF646 APLP1 USP11 TWIST1 CRX
GPSM3 ARHGEF17 TTC28 IDH1 ST8SIA5 EMID1 ZDHHC7 VPS13C BTG1 CANX POU4F1 TMEM8B GRM3 CTSL UBN1 PRKN SMG5 THNSL2 SULF1 KCNN4 CASKIN2 SLC6A3 SAP25 STK10 CPLX3
CYP2A13 PSG7 BPGM MOCS1 DNAI4 COL4A4 RNLS PARP16 RASA4 A4GALT BRD8 ITIH5 TMEM47 LCMT1 UBR2 B3GALT1 MAT1A PCDHGB6 MVP ADARB2 MPPE1 UNC13A PLA2R1 CMTR1 ARHGEF15
OR7C2 DMPK HOXB3 BEST1 PACS1 GNB5 PCDH1 PKD1 PCMTD2 CYP11B2 ADAMTS9 TBC1D2B ATG2B DLX5 TEAD3 ELMO1 GPER1 CIB2 STAB1 CALHM2 LEFTY1 EGFL7 KIF11 ABL1 RAB21
CNOT8 RAG1 GRAP2 NINJ1 SPATA2L CD8A NEK7 KDM2A RAPGEF6 STAP2 SLC2A4 SPG7 TMEM87A POU4F2 RNF122 SLC11A2 CFHR5 AAMDC ISCU BRS3 SH3YL1 SUSD5 PLEKHO2 WDR44 KAT6A

Decreased expression (1000):
RUVBL1, FABP5, CYCS, MYC, TSEN2, CDC45, C1QBP, POLE2, PSMG1, TMEM109, CCDC86, EBNA1BP2, PDSS1, TIMM9, CD320, RPIA, MRPL12, MRTO4, NOP16, PAFAH1B3, BYSL, PCNA, PUS1, NME1, TRAP1,
DDIT4, CISD1, TIPIN, POLR1G, ELOVL6, MCM3, BCS1L, DCK, ABCE1, ADRB2, ACOT9, IPO4, NUP93, ENOPH1, FAM216A, SRMS, TLCD3A, PPRC1, SLC25A32, RRS1, MYBL2, PRPF4, WDR12, ACOD1, WDR77,
GEMIN4, LOC128966622, PFAS, GLRX2, CDC6, DPH2, PUS7, SLC35F2, NT5DC2, POLG2, UCHL5, TIMM23, PFN1, PYDC1, FOSL1, DNTTIP2, NXT1, GRPEL1, ISOC1, ELAC2, CTPS1, NPM3, MSTO1, EEF1E1, MAPKAPK3,
CDK4, PAK1IP1, POGK, SIGMAR1, MTPAP, AARSD1, CBR1, DUSP6, FEN1, MCM10, WDR43, MSN, MRPL16, NOP56, IFRD2, NDC1, SLC5A6, DNM1, MAK16, CCND3, MRPL3, RRP9, MRPS2, ENTR1, CDCA4,
GART, RIOX2, MTFR1, GTPBP3, PRMT5, RPP40, PPY, WDR74, CFAP298, GFOD1, NLE1, PYCR1, TSPAN4, PARP2, PSME3, FTSJ1, PYCR3, AIMP2, PRMT3, TFB2M, MCM6, GINS2, RABEPK, SPRY4, NHP2,
NDUFAF4, IER3, HEATR1, MCUB, NAT10, DKC1, NCLN, FASTKD3, AURKB, ATP5MC1, DUSP4, PALS2, NUP85, RRP15, TIMM8B, TTC4, RFC2, CLPP, PPARG, NFIL3, FXN, EXOSC5, MAT2A, BOP1, PSRC1,
PWP2, QTRT2, GNL3, MRPL35, HAUS7, PGAM4, INTS12, CENPX, POLR3K, MRPL15, MTERF3, SRSF2, POLE3, UBE2N, EIF2B3, ZBTB24, NPR2, TIMM8A, PRMT1, TRIP13, ETV1, ADSL, UBIAD1, ICAM3, AK8,
CEP83, CUTC, POLR2K, DCTPP1, MRPS7, TRIB3, EZH2, EREG, NOL11, SLIRP, PA2G4, TWNK, GMFB, NAE1, RXYLT1, OGFOD1, WDR3, G3BP1, NOLC1, TMEM126B, ADH5, NUP54, PARP1, JPT1, XPNPEP1,
RIOX1, LSM6, RRP1B, POLR2I, TOMM40, AK2, MT1X, NOC3L, MECR, NARS2, DAZAP1, CAB39, COA4, MRPS16, PDCD5, BRIX1, HSD17B10, SURF2, POLA2, THUMPD2, DNM1L, PMS1, NAA15, ZNF593, DSN1,
NIP7, DLAT, LBHD1, SNRPF, MRPL42, HEATR3, DNMT1, COA7, NOP2, SRRD, NDUFB6, URB2, INPP4B, SRSF7, SDHAF3, CDC25A, TARBP1, PUM3, YARS2, ERCC2, TFB1M, MPHOSPH6, EEF2KMT, TUBG1, ZDHHC6,
DSCC1, TEFM, PAICS, MRPS17, TRAPPC4, DCTD, ZNF587B, PAXIP1, POP5, EIF2S1, GATC, GMNN, PRR7, AMDHD2, SPPL2A, COASY, PRPF19, TMEM147, LSM7, DUS1L, MRPL58, LOC124905557, OXLD1, PSMA3, EXOSC2,
NELFCD, TRMT61B, GEMIN2, SLC39A4, CLPX, PPA1, PAGR1, SNRPD2, VRK1, SLC37A4, SINHCAF, EIF4E, SDAD1, CSE1L, UCK2, NOAZFP, SNRPA1, CETN3, RSU1, ABCF2, MCAT, LRRC40, PAM16, PRR3, MRGBP,
POLR3G, FJX1, TIMM13, RPS6KA1, PNO1, RNF126, LOXL1, PLEKHJ1, APOO, TAF1A, METTL1, MIS18A, UQCR10, MRPL39, ZNF551, FBL, RFC4, TXNDC9, TTI1, MRM2, RPA3, PREB, BCAP29, ZNHIT2, DNPH1,
PFDN2, POP7, MRPS34, SLC2A6, DTYMK, HNRNPAB, ETV4, PPP1R14B, UMPS, ACOT7, DTL, SRSF3, MRPL17, POLR2L, LCMT2, GMPPB, HLF, HSPA14, POLR1D, MYCBP, HMOX2, PHLDA2, DHX35, RMI1, IARS1,
NUP42, NAV3, HGH1, AK6, ARHGDIA, RUVBL2, GAR1, CEBPD, MCM5, GCSH, YRDC, NTAQ1, MT1E, NCS1, UTP6, TIMM17A, GTF2H2C, GINS1, TUBA4A, ANXA7, NDUFAF1, TIMM44, SAE1, AK4, VARS1,
SETMAR, NME6, GTF2A2, PDCD11, WDR18, PES1, POLR2D, LRFN4, MAPKAPK5, DDX39A, TMEM177, NOL7, TEAD4, RFTN1, NUP62, LRP8, MTCH2, AGMAT, LSM4, GTF2E2, CGRRF1, SUPT16H, TAF9, SNRNP40, RFC3,
MRPL34, GINS4, GEMIN6, PHC2, ADORA2B, SLC25A10, SMN2, IRAK1, TTC27, TOMM34, MCM4, TMX1, POMK, ADISSP, WDR4, PUF60, ALDH1B1, EXOSC9, AKAP12, MRPL4, EHD4, CCT5, PSMC3IP, LINC02762, TNFRSF12A,
RRP7A, AUNIP, RPUSD2, ABT1, SQOR, CLN6, LYRM1, DDX56, GALP, FAAP100, BPHL, DONSON, MAD2L1, RWDD2B, ALDOC, DBF4, MCMBP, JADE2, DDX19A, PDF, RPF1, CIAPIN1, LBR, TCERG1, EGR1,
TMEM185B, TIMM10, POLR1F, COLGALT1, ENO1, EXOSC8, CDK5RAP1, XPO4, DDX10, SNAI2, TK1, SMYD5, TSR1, TMEM267, YARS1, UQCRFS1, DUSP7, FKBP5, SNRPB, SELENOT, UPP1, GADD45GIP1, TOE1, ASB13, SLC43A3,
ITPA, MIURF, DBR1, RAP1GDS1, PAQR3, CHST10, ARHGDIB, HMGA2, MCL1, USP1, CYREN, PCYT2, NLRP2B, TDP1, ISG20L2, UBE2G2, IMP4, HDHD5, SH3D19, SSBP1, SRSF10, PALB2, CSTF1, CTNNB1, EMG1,
GTF2H4, DUS4L, GRSF1, SLC20A1, EMC6, DDX28, PGRMC1, RBFA, TRIM27, ERCC6L, ZWINT, TMX2, CDC7, NSMCE4A, CLPB, TMA16, COG2, MAPKAP1, NEK4, DNAJC9, COX10, RPS6KA4, SMTN, TOMM6, AIDA,
USP39, RPRD1A, STMN1, ADO, METTL2A, IFITM3, SSR3, GALE, PCDHB11, LRRC20, NFX1, ACTR5, GPN3, BAG2, MOGAT2, NUP205, COQ3, DPM2, PYGL, IMPA1, CRLF3, IL4R, CKLF-CMTM1, AGPAT5, PTCD2,
DDX11, TMEM33, DHFR, ITGAE, OIP5, FGFBP1, CDC123, GTPBP4, GUF1, RAN, CILP, SMYD2, PGC, TTI2, ISOC2, MTHFD1, PSMD14, DIMT1, APEH, ATAD3A, EDEM3, PSMD12, SUV39H1, RPS6KA3, CCDC51,
ATP5F1D, PLGRKT, ZPR1, MRPS35, NSMF, OXSM, POLR2E, FLVCR2, SPDL1, LIF, DHODH, IMPDH1, TMEM161A, EMC8, COQ2, PNPO, YME1L1, SLC25A16, MT1H, CDK5R1, TIPARP, CDKN3, ANAPC1, NOL8, BZW1,
DNAAF2, SS18L2, FASTKD2, HSPBP1, GPD1L, UTP20, ANKRD27, ZBTB16, SYNCRIP, TRA2B, AFG2B, AP1S1, BICD2, NFKBIA, SEPSECS, SAMHD1, CEP170, PSMB3, FLAD1, SNRPE, DDA1, CNOT9, TMEM160, EIF5, NUP155,
QTRT1, ZNF274, SMYD3, MTRR, HNRNPD, POLRMT, MRPL46, ZNF239, BCCIP, MRM3, SEH1L, NAMPT, TMEM50B, POLR1E, HEMK2, DNA2, EXOSC4, ASNS, NOP10, RAB5IF, YWHAH, HNRNPDL, SDHD, OSGEPL1, TSC22D3,
SLC43A1, MRPS15, POLD1, PPIF, ZFP36, TUBA3E, UBE2NL, ELAVL1, SCML1, ZWILCH, SMARCA4, MPC2, DNAAF5, SNU13, RNPS1, NAA10, APEX1, POLD2, PFKP, PSTPIP2, LIPG, WASF3, PRPF31, ACYP1, H2AZ1,
ITGA6, MRS2, SLC6A15, NAP1L3, ZBTB25, ASF1A, DHX9, PRCC, ASL, METTL8, SNRPG, CCNF, NIT2, ANAPC10, DHX30, ZNF146, ACTL6A, LYPLA1, P2RY2, TAF4B, CENPU, DESI2, CEBPG, EDNRA, MKKS,
MYO19, IER2, ARMC1, RNF139, BID, SRSF6, PPIE, STAC, CCNA2, PVR, NELFB, RSAD1, CWF19L1, TCFL5, THOP1, RFC5, AGK, MAP2K1, GYS1, FAH, L2HGDH, PTPN12, TIMM50, TUBGCP5, MTAP,
FARSA, MCM7, MCUR1, TMEM38B, HTD2, PLK3, SRD5A1, INTS13, TTLL12, NOC2L, PRPS1L1, CSTF3, ANP32E, TRMT2A, FAM174C, RPL35, UTP18, DENR, FERMT1, SDF2L1, GARS1, TRMU, INSIG1, DDX46, COMMD8,
SRPK1, CAPN15, VCPKMT, RPP38, SDHB, ATG3, ETV5, BNC2, COMMD10, CAAP1, STOML2, PPA2, DCAF17, TFAM, LAS1L, URB1, ORC6, IL1A, LRRC59, NUFIP1, HADH, MEMO1, BMS1, PPP1R8, ZFYVE21,
NOL9, SYPL1, FADD, DCLRE1B, NUTF2, NEK3, TEX30, CHAF1A, EXOC5, BRCA1, UBE2V2, PRKAR2A, HSPBAP1, RBM28, F2RL1, CAPRIN2, SLCO1B3, SNX10, CNIH1, LIPT1, POLR3B, TRMT11, CHAF1B, LAMTOR2, GLRX3,
LSM5, NDUFAF3, ATIC, OSMR, RBM14-RBM4, TRIM32, CLNS1A, NOP14, EIF6, TASOR2, WDHD1, SLC52A2, SPOUT1, UCHL3, UTP14A, U2AF2, EIF3B, KYAT1, CORO1A, ALG8, APRT, VBP1, ERH, LDLR, POLR2H,
SERPINE1, THAP12, SRSF1, STEAP1, OAT, TEX10, MDN1, LIAS, AARS1, OXA1L, ANXA3, ALG3, IKBKE, EMP1, FPGS, UBA2, ELOC, ZNF200, ACY1, MMD, TRIM66, RHBDF2, CSTA, TRIM14, IPO9,
AASDHPPT, LPAR2, PEX13, TUBGCP4, PRDX4, ASF1B, ARIH2, PSME2, CHL1, POLR3F, DRAP1, POLR2F, STK25, VSNL1, TUBB4B, AKAP11, METTL3, TBCCD1, SMURF2, FXYD5, SEPHS1, JMJD4, BLMH, PPM1G, MST1R,
UTP25, SCML2, MAP3K14, PUDP, FOXRED2, SACS, TRAF3, GGCT, GFPT2, RITA1, RBL1, KCNE4, HNRNPF, ZNF22, ATXN7L1, CHEK1, GLMN, RIOK2, SFRP4, MAPK1IP1L, WDCP, RPL39L, SNRPA, TRIM25, ASDURF,
EIPR1, BLM, EXO1, MTX1, POLA1, UBE2M, TUBA3C, WDR73, SLC1A3, SUMF2, SEC23A, CASP8, PDCD10, IMPDH2, SPON1, PLSCR1, PITPNC1, TRAPPC3, GSPT1, MT1G, CINP, IL1RAP, DHRS11, ENC1, WARS2,
E2F5, UQCR11, XPO6, NUDT6, LRIG1, NARS1, TENM4, TUBA1B, COL4A1, RPAP1, REXO2, DACT1, TMEM43, BZW2, SSRP1, PTGER2, SMU1, CLTB, LDHA, PHB1, AP5M1, PTCD3, GPS1, PUS7L, RCHY1,
FBXL6, ENDOG, NUP160, AP1AR, TRABD, MRPL11, ATAD2, E2F1, FKBP3, HIGD1A, CCNE2, PDXK, MRPS31, NUP98, CDC42EP1, SLC25A15, TUBB6, PHACTR4, GPR183, RBM15B, FASTKD5, PRKDC, POGLUT1, PHOSPHO2-KLHL23, ACTN1,
SH2B3, TFDP1, MRPL23, UBE2O, COL10A1, BCL7B, GGT5, ZNF35, SAC3D1, ZMPSTE24, VASP, ARPC5L, KCTD12, RNASEH2A, MID1IP1, ZNF692, VDAC3, ZBTB35, NUS1, RPP25, CUL1, MRPS10, MTO1, FARS2, ZNF589

Set: CRCGN016_MCF10A.WT.HP_24H:G15
tanespimycin 1.11 um perturbation at 24 h in MCF10A.WT.HP (Carcinogenome)
